# CPC006 HA1E 6H-BRD-K66792149-11.1

Organism: Homo sapiens
Source: Enrichr library LINCS L1000 Chem Pert
Set type: genes differentially expressed after treatment with a drug or compound
Resource: https://clue.io/

Up-regulated or higher (16):
ABCC6 ABCC8 AMZ2 AOX1 ASRGL1 ERLIN1 FOXG1 IL17RC INVS MCFD2 PRNP PTK2B RNF34 SYNGR3 TEX10 TM4SF1

Down-regulated or lower (41):
ADAM18 AKAP13 APMAP ASIC2 ATP8A1 BEX4 CD4 CDC14B COPS7B COPS8 COQ8A CTDSP1 DCAF6 DCC EGOT ENPP1 EYA2 HEBP1 HLA-DRA HLTF IGFBP1 IGFBP2 JMJD7 MYO10 NALF2
NUS1P3 PCM1 PDIA6 PKLR PPIL2 PSMB10 PTGES RECK SPAG7 TCF12 TMEM230 TP53BP1 ZNF783 ZNF79 ZNHIT2 ZNHIT6
